Organism: Homo sapiens
Source: CM4AI KOLF21J CRISPRi Gene Perturbation Atlas, Harmonizome

Up-regulated genes (267):
ABCA4, ACADVL, ACRBP, ADAP1, ADGRF5, AFF3, AHSG, AKIP1, AKR1D1, ALDOB, ANGPTL3, ANKRD22, AOC1, APOBEC3A, APOL3, ARMCX6, ASAH2, ASB11, ATP11A, AURKC, BATF2, BRDT, C10orf67, C10orf90, C13orf46,
C4orf33, C9orf57, CA6, CACNA1G, CACNA2D4, CALR, CASQ1, CATSPER3, CATSPERD, CD47, CDCA3, CDCP2, CDH6, CFAP184, CFH, CHRNB3, CHST4, CKS1B, CLDN34, CLDN5, CLEC18B, CMPK2, COLEC10, COXFA4L3, CPA2,
CSTA, CYBB, CYP2C19, CYP4A22, CYS1, CYSTM1, DCDC2B, DEPDC1, DES, DHRS7C, DIPK2B, DLX3, DMRTA2, DUSP15, DYNLRB2, ECE2, EDN3, EGR2, EIF4E1B, ERFL, ERVMER34-1, ERVV-1, EXOC3L4, FAM181B, FBXL15,
FIMP1, FNDC9, FOXA2, FRG2C, GABRR3, GALNT15, GATA4, GBA3, GH2, GJB5, GJD3, GLYATL3, GLYCTK, GOLGA8R, GPAT4, GPR101, GPR37L1, GPR52, GPR55, GPR75, GREM1, GSDMD, GSTA1, GUCY1A1, GYS2,
H3C3, HCRTR2, HEPHL1, HES2, HRH4, HSD11B1, HTR3E, IL16, IQGAP2, IRF8, IRX3, KCNA5, KCNH2, KLHL35, KRT3, LCN10, LEF1, LGSN, LIPJ, LOC124906010, LRP1, LRP4, LSMEM1, LVRN, MBD3L3,
MCCD1, MDGA2, MGAT4D, MGLL, MINK1, MISP, MMP12, MMRN1, MOBP, MROH5, MROH6, MS4A6E, MSC, MSX1, MUC20, MUC6, MYH2, MYH6, MYL10, MYL5, MYO1H, MYOC, NDRG1, NKTR, NPFFR1,
NPIPB7, NRROS, NUMBL, NUP58, NXPE4, NYX, OAT, OLIG3, OOSP4B, OR10G3, OR1L8, OR2A7, OTUD7B, OVOL3, P2RY13, PBOV1, PDCL2, PDIA2, PEX5, PIH1D2, PITX2, PLA2G4E, PLCH2, PLCXD3, PNMA1,
PNMA5, PNPLA1, PPFIBP2, PRDM7, PRKAR2B, PRKD2, PROC, PROM2, PRRX1, PSORS1C1, PTGS2, PTP4A3, PTX4, RAB41, RAMACL, RASL10A, RAX, RDH16, RIC1, RNASE4, RNASEL, RNF212B, RUNX1, S100A14, S100A2,
S100B, SACK1A, SAMD3, SAXO5, SDC4, SELL, SESN1, SGCG, SH2D7, SIGLEC7, SLC12A3, SLC16A8, SLC22A23, SLC22A8, SLC23A3, SLC25A40, SMIM5, SOCS3, SPAAR, SPACA9, SPATA9, SPDYE6, SRD5A2, SSNA1, STAB1,
STK33, SULT1A1, SYCP2, TANC2, TAS2R46, TBX20, TCF3, TGM3, TLE6, TMEM215, TMEM238L, TMEM272, TMEM72, TMEM86B, TMPRSS11D, TOMM20L, TPH2, TRIM36, TRIML1, TROAP, TRPV2, TSGA13, TSPAN1, TTYH2, TYROBP,
UBR5, ULK3, UTP18, VCX3A, VMO1, WNK4, WT1, XCR1, XKR7, ZACN, ZAP70, ZC3H11A, ZFHX4, ZNF134, ZNF556, ZNF683, ZNF891

Silenced gene: ZFYVE16
